Ipatasertib_HepG2/C3A
Homo sapiens, Harmonizome dataset Tahoe Therapeutics Tahoe 100M Perturbation Atlas

Ipatasertib perturbation in HepG2/C3A cell line (Tahoe Therapeutics)

Set type: drug perturbation
Association: gene-drug perturbation associations by differential expression of gene following drug perturbation
Measurement: gene expression by RNA-seq

Increased expression (100):
- IGF2 (insulin like growth factor 2)
- IGFBP1 (insulin like growth factor binding protein 1)
- RERE (arginine-glutamic acid dipeptide repeats)
- GPC6 (glypican 6)
- SERPINA1 (serpin family A member 1)
- KIF1B (kinesin family member 1B)
- CRIM1 (cysteine rich transmembrane BMP regulator 1)
- MED13L (mediator complex subunit 13L)
- PAWR (pro-apoptotic WT1 regulator)
- TIMP1 (TIMP metallopeptidase inhibitor 1)
- MBNL1 (muscleblind like splicing regulator 1)
- TRIO (trio Rho guanine nucleotide exchange factor)
- GPHN (gephyrin)
- LCOR (ligand dependent nuclear receptor corepressor)
- ABTB3 (ankyrin repeat and BTB domain containing 3)
- PEG10 (paternally expressed 10)
- CNKSR3 (CNKSR family member 3)
- PARD3 (par-3 family cell polarity regulator)
- ANXA5 (annexin A5)
- TBL1XR1 (TBL1X/Y related 1)
- IGF1R (insulin like growth factor 1 receptor)
- TBC1D8 (TBC1 domain family member 8)
- SORBS1 (sorbin and SH3 domain containing 1)
- CTNNB1 (catenin beta 1)
- LIMS1 (LIM zinc finger domain containing 1)
- RPL5 (ribosomal protein L5)
- PTPRM (protein tyrosine phosphatase receptor type M)
- LUC7L3 (LUC7 like 3 pre-mRNA splicing factor)
- ASAP2 (ArfGAP with SH3 domain, ankyrin repeat and PH domain 2)
- LMO7 (LIM domain 7)
- TCF12 (transcription factor 12)
- OSBPL8 (oxysterol binding protein like 8)
- RTN4 (reticulon 4)
- ARL15 (ARF like GTPase 15)
- DOCK4 (dedicator of cytokinesis 4)
- NHSL1 (NHS like 1)
- KLF12 (KLF transcription factor 12)
- SVIL (supervillin)
- JARID2 (jumonji and AT-rich interaction domain containing 2)
- MAGI3 (membrane associated guanylate kinase, WW and PDZ domain containing 3)
- FAT1 (FAT atypical cadherin 1)
- PACS1 (phosphofurin acidic cluster sorting protein 1)
- PTBP3 (polypyrimidine tract binding protein 3)
- MCU (mitochondrial calcium uniporter)
- ITGA6 (integrin subunit alpha 6)
- CDC14A (cell division cycle 14A)
- DSTN (destrin, actin depolymerizing factor)
- PITPNC1 (phosphatidylinositol transfer protein cytoplasmic 1)
- SIPA1L1 (signal induced proliferation associated 1 like 1)
- LUZP1 (leucine zipper protein 1)
- BMPR2 (bone morphogenetic protein receptor type 2)
- RASAL2 (RAS protein activator like 2)
- NCKAP1 (NCK associated protein 1)
- FLNB (filamin B)
- AGPS (alkylglycerone phosphate synthase)
- ARHGAP9 (Rho GTPase activating protein 9)
- SMYD3 (SET and MYND domain containing 3)
- TF (transferrin)
- PRKCA (protein kinase C alpha)
- DCBLD1 (discoidin, CUB and LCCL domain containing 1)
- TGFBR2 (transforming growth factor beta receptor 2)
- EPB41L2 (erythrocyte membrane protein band 4.1 like 2)
- PDGFC (platelet derived growth factor C)
- FGD4 (FYVE, RhoGEF and PH domain containing 4)
- FNBP1L (formin binding protein 1 like)
- UBE2E3 (ubiquitin conjugating enzyme E2 E3)
- CDYL (chromodomain Y like)
- SPATS2L (spermatogenesis associated serine rich 2 like)
- APBB2 (amyloid beta precursor protein binding family B member 2)
- KHDRBS3 (KH RNA binding domain containing, signal transduction associated 3)
- TANC1 (tetratricopeptide repeat, ankyrin repeat and coiled-coil containing 1)
- PHLPP1 (PH domain and leucine rich repeat protein phosphatase 1)
- LARGE1 (LARGE xylosyl- and glucuronyltransferase 1)
- UBASH3B (ubiquitin associated and SH3 domain containing B)
- AHR (aryl hydrocarbon receptor)
- CARD16 (caspase recruitment domain family member 16)
- CTDSPL (CTD small phosphatase like)
- SSH2 (slingshot protein phosphatase 2)
- TSPAN14 (tetraspanin 14)
- ABTB2 (ankyrin repeat and BTB domain containing 2)
- FCHSD2 (FCH and double SH3 domains 2)
- FAM117B (family with sequence similarity 117 member B)
- NFIA (nuclear factor I A)
- RNF43 (ring finger protein 43)
- AKAP13 (A-kinase anchoring protein 13)
- GAREM1 (GRB2 associated regulator of MAPK1 subtype 1)
- COBL (cordon-bleu WH2 repeat protein)
- ABI1 (abl interactor 1)
- POTEF (POTE ankyrin domain family member F)
- RBMS2 (RNA binding motif single stranded interacting protein 2)
- ENC1 (ectodermal-neural cortex 1)
- PPP2R2A (protein phosphatase 2 regulatory subunit Balpha)
- SMAD5 (SMAD family member 5)
- EEPD1 (endonuclease/exonuclease/phosphatase family domain containing 1)
- TMEM131 (transmembrane protein 131)
- SH3RF1 (SH3 domain containing ring finger 1)
- ARHGAP32 (Rho GTPase activating protein 32)
- CCNY (cyclin Y)
- PELI1 (pellino E3 ubiquitin protein ligase 1)
- RBM6 (RNA binding motif protein 6)

Decreased expression (100):
AKAP12, FN1, SERPINE1, FNDC3B, SAMD4A, ERRFI1, HSP90B1, ENO1, PLCB1, SLC38A2, PEG3, EHBP1, GBE1, NPAS2, APOB, ATXN1, HSPA5, DSPP, PLIN2, ITGA2, LRMDA, DCBLD2, CP, ASPH, ZBTB20,
VCL, SPTBN1, ELL2, ACSL4, SCD, MAML2, H1-0, STAT1, CANX, CCL20, APOA2, RNF213, EXT1, TFPI, MDM2, P4HA1, MT2A, GK, TPM4, TM4SF1, TPT1, PLOD2, SDC4, EIF4G3, SOX5,
PGK1, ZHX2, ZMYND8, TMSB10, RNASET2, EIF2AK2, MAN1A1, RUNX1, RPS24, KDM3A, SQSTM1, HSPD1, RALGAPA2, PHF3, PARP14, SEC31A, LDHA, PTTG1IP, MARCKS, GNAS, RPS6, PTPRK, CAMTA1, GPAM, ITGAV,
RPS19, MCL1, GFPT1, TAS2R14, C3, RIGI, DNAH17, FILIP1L, UACA, NKD1, LRRTM4, TRMT11, DST, LOC112694756, HM13, MAP1B, PLXDC2, OSMR, MALRD1, KRT23, ITPR2, SLC7A2, CPEB4, ATP1B1, CLTC
